Gene set: Azaribine-750 mg/kg in CMC-Rat-Heart-3d
Species: Rattus norvegicus
Database: Enrichr library DrugMatrix
Set type: genes differentially expressed in rat or human cells and tissues after a compound
Resource: https://ntp.niehs.nih.gov/drugmatrix/

Up-regulated or higher (285):
Abra, Abtb2, Acta1, Adamts1, Adora3, Adprhl1, Adprs, Aifm1, Akap4, Aldh6a1, Anp32a, Anxa1, Apln, Apoo, Araf, Arf4, Armc10, Atf3, Atp2b1, Atp5f1a, Atp5mc1, Atp5mc3, Atp5mf, Atp5pb, Atp5po,
Atp6v1c1, Baat, Bach1, Bag3, Banf1, Bcr, Bmpr2, Brd2, Btf3, Btg2, C17h6orf62-ps1, Calm3, Cavin1, Cavin2, Cavin3, Ccl2, Ccn2, Ccnd2, Ccnt2, Cct2, Cd36, Cd63, Cdc42, Cdk11bl1, Cebpd,
Cfl1, Chd4, Cisd1, Cisd2, Clcn1, Cldnd1, Clp1, Clpx, Col4a5, Col5a1, Col6a1, Col6a3, Copz2, Cox14, Cox8b, Cpd, Cpne3, Cryab, Csrp3, Ctsl, Cxcl1, Cxxc5, Cyp51, Daam1, Dapk1,
Ddx24, Ddx6, Depp1, Desi2, Dot1l, Dram2, Dsp, Dusp2, Dusp7, Eef1b2, Eef1g, Egln1, Ehd1, Ehd4, Eif2s2, Eif3a, Enc1, Esam, Esd, Etf1, Ets2, Faap24, Fam111a, Fam162a, Fam174a,
Fech, Fh, Fhl1, Fhl2, Fndc3b, Fos, Foxa3, Fth1, Fyttd1, Gabarap, Gadd45a, Galnt2, Gatad2b, Gbe1, Gclc, Gda, Gfpt2, Glod5, Gpha2, Hal, Hand1, Hmga2, Hnrnpm, Hrk, Hspb6,
Hypk, Ifrd1, Igfbp5, Igfbp6, Inhbe, Isg20l1, Itm2c, Jun, Junb, Klf6, Klf7, Klf9, Kmt5c, Lamp1, Ldha, Lman1, Lmcd1, Lmod2, Lypla2, Mag, Map2k1, Map3k12, Med1, Mef2a, Mfge8,
Mgp, Mkks, Mrpl18, Mrpl4, Mrps5, Msl2, Mtch2, Mtdh, Myadm, Myo9b, Mypn, Napa, Ndel1, Ndufa3, Ndufa5, Ndufb11, Ndufs2, Nedd4, Nf1, Nlgn2, Nptxr, Nrep, Nt5e, Nudt4, Olr1,
Optn, Oxr1, Palm2akap2, Park7, Pcbp1, Pcyt1a, Pde4b, Pdk4, Pdlim1, Pdlim3, Pecr, Peli1, Penk, Per1, Pgap6, Phlda1, Podxl, Popdc2, Ppa1, Ppp1r18, Ppp2ca, Ppp3ca, Prdx1, Prdx2, Prkaa2,
Psma6, Psmc1, Psmd11, Psmd2, Psmd6, Ptpn11, Pts, Qki, Rbpms, Rbpms2, Rd3l, Resf1, Retsat, RGD1561181, Rgs5, Rhoc, Rnpep, Rock2, Rpl29, Rpl32, Rps10, Rps8, Rrad, Rrp7a, RT1-Da,
S100a16, Sdhb, Sdhd, Sert1, Sertad2, Sft2d1, Sh2d3c, Sh3bgr, Slc25a30, Slc25a4, Slc4a1ap, Slc6a18, Slc7a12, Slc7a9, Sln, Smad5, Snw1, Sorbs2, Sptbn1, Srrm2, Srsf5, Stat3, Sub1, Suclg1, Dst,
Sumo3, Tacr1, Tagln2, Tcf4, Tcp11l2, Tgm2, Thada, Timm17a, Timm23, Timp4, Tjp1, Tln2, Tmed10, Tmod3, Tnfrsf12a, Tns1, Tob2, Tpm4, Trib1, Trnt1, Tsc22d4, Tsn, Ttn, Txlnb, Txn1,
Txnip, Ube2g1, Uqcrh, Vamp2, Vdac3, Vegfa, Ybx1, Zdhhc20, Zfp36, Zfx

Down-regulated or lower (315):
Ucp1, Isca1, Timm10, Sdf4, Hprt1, Fundc1, Luc7l2, Chchd3, Actn2, Hmgn3, Pacsin2, Tmod4, Htra1, Fmc1, Spop, Rreb1, Urgcp, Bmal1, Fitm1, Rpsa, Phospho1, Fbxw5, Vim, S100a4, Mpc1,
Pop5, Cep85, Amhr2, Gga3, Rpl23, Mybpc3, Klc1, Polr2f, Rsad2, Hspa8, Tsen34, Lsm5, Creg1, Acadvl, Dhrs7c, Hnrnpk, Mdh1, Cox7a2l, Sugp2, Clu, Afg3l2, Crat, Ucp2, Hk1, Cstb,
Mrfap1, Bckdhb, Mrps35, Akr1a1, Atp5f1d, Wls, Tfrc, Urod, Acadl, Ptges2, Hadh, Tfam, Tbc1d9b, Khk, Ankrd9, Strip1, Cops9, Ugp2, Bfar, Ldhal1, Ppp1cb, Smpd1, Sccpdh, Akr1b1, Pgk1,
Rps11, Nap1l4, Lias, Dlat, Tpm1, Mmp15, Mlip, Tmcc2, Mlycd, Prph, Wdr12, Acat1, Mccc1, Cops4, Ndufa10l1, Zc3h7b, Snrnp27, Mrpl28, Rnf19a, Ndrg4, Phpt1, Acadm, Apoe, Pklr, Dctn5,
Tmem69, Ovca2, Rps15, Sparc, Scp2, Fam76a, Pdk1, Sike1, Arhgap21, Macrod1, S100a1, Tmem41a, Btbd1, Mrpl16, Nek7, Hspe1, Myh9, Ccni, Trim63, Vegfb, Tspan12, Me3, Cisd3, Anapc2, Ctbp1,
Rps19, Timm13, Slc12a7, Kdelr1, Rsl1d1, Rpl10, Ldhb, Kmt2b, Camk1, Ibsp, Anp32e, Rbis, Rps20, Chmp5, Trim35, Copb2, Nnt, Samm50, Gpc1, Psma5, Bnip1, Mfn2, Itgb1bp2, Acss2, Fahd2a,
Bsg, Tigar, Id3, Pcca, Use1, Dcxr, Cox7b, Lamb2, Tmem14c, Cd74, Tubb4b, Slc38a2, Cdc5l, Ndufb5, Mknk1, Rangrf, Miga2, Hddc3, Cox10, Acsl1, Ap1s2, Ndfip1, Cox6a2, Casq1, Ndufv2,
Smim7, Lgals3bp, Ints14, Ip6k1, Rab11a, Dpp7, Slain2, Vdac2, Psmb3, Selenbp1, Babam2, Psmc5, Gypc, Itga7, Lamtor2, Tmem38a, Bag6, Mettl3, Farsb, Hectd1, Cops6, Coa5, Gpx3, Hcfc1r1, Sparcl1,
Sft2d2, Pccb, Irf7, Hrc, Slc4a3, Tnni3, Dcn, Nme2, Fabp4, Ttc1, Xpo7, Pgm2, Ankrd10, Arl8b, Mrps9, Rpl6, Ywhah, Cpt2, Maf1, Tyrobp, Tle5, Alas1, Ckm, Pmp22, Cs,
Ndufaf3, Emc10, Akt2, Atp1b1, Rack1, Trim28, Myh11, Immt, Rpl12, Cox5a, Ola1, Bckdk, Ndufb10, Bpgm, Gnpat, Ivd, Tpm2, Lhfpl6, Marchf6, Trex1, Akt1, Tspan3, Hsbp1, Dusp3, Phldb1,
Acads, Sdcbp, Dhrs11, Inpp5a, Cpt1b, Kgd4, Uqcrc2, Dkk3, LOC100910973, Idh3g, Eif4e2, Bzw2, Cops2, Nr0b2, Copg1, Pitpnb, Mif, Nek9, Alas2, Cdipt, LOC100125365, Arl6ip5, Slc35f5, Rbbp7, Mrps7,
Pmpca, Serping1, Myl3, RGD1564906, G3bp2, Fyco1, Acta2, Txndc15, Dpagt1, Psmc2, Tuba1b, Tnni3k, Decr1, Sorbs1, Cog2, Pdp1, Agl, Pgp, Guk1, Asb8, Rps6, Mavs, Cidea, Psme2, Pdk2,
Atp5f1c, Mpst, Kars1, Ccdc141, Triobp, Alkbh3, Hspb7, Bola3, Hspa5, St3gal5, Psmb7, Ptp4a3, Gclm, Pabir1, Chkb
